CPC014 PHH 24H-k784-3188-10.0
Homo sapiens, Enrichr library LINCS L1000 Chem Pert

Set type: genes differentially expressed after treatment with a drug or compound
Resource: https://clue.io/

Up-regulated or higher (13):
ATP2A3, ATRX, COMT, CUL3, FBXO11, ITFG2, MACIR, NPHP4, NRXN2, THAP11, TOR1AIP1, TP53BP2, XPNPEP1

Down-regulated or lower (74):
ABHD2 ACOT7 ADA ADAM22 ADRA1A AK2 ANXA11 APEH APMAP ATP2B1 ATP5MJ ATP9A B3GAT3 B9D2 BBIP1 BDH2 C6orf62 CACNA1I CASP1 CCL17 CD53 CD55 CDC14B CEP104 CEP164
CETN3 CILP CLEC4A CLN5 CLPP CNOT3 CNOT8 CPNE3 DHRS2 DOCK6 DPF2 DYRK1B ELF5 ELK1 ENPP1 EVL FLI1 H2AC11 HLA-DRA IFI44L INHBE IQCH ITGA2B KCNH6 KCNMA1
LILRB3 LMF2 LMTK1 LRRC15 MFNG NRIP3 NUP133 OXA1L PPP1R17 PTPN13 RAB27A RADX RAI14 RPL18 RRN3 RTN3 ST8SIA3 STX1A TCF3 TICAM1 TMEM109 TMEM230 XPNPEP2 ZNF329
